Set: ERK5-IN-2_NCI-H2030
Species: Homo sapiens
Database: Harmonizome dataset Tahoe Therapeutics Tahoe 100M Perturbation Atlas
Description: ERK5-IN-2 perturbation in NCI-H2030 cell line (Tahoe Therapeutics)
Set type: drug perturbation
Association: gene-drug perturbation associations by differential expression of gene following drug perturbation
Measurement: gene expression by RNA-seq

Increased expression (100):
FTH1 HSP90AB1 EEF2 TPM3 PPP1R15A HSP90B1 APP CALR SPTBN1 ARIH1 PCBP2 AKAP12 EIF1 MACF1 HIVEP2 HSPA8 PDIA6 ANXA2 EEF1A1 FLNA RPS12 TRIO MT2A MYL6 RPS3
ASPH CRIM1 NPM1 KIF5B RPS4Y1 ANKRD11 ZFAND3 EIF3A MCL1 HNRNPC KTN1 ELL2 BNIP3L MYH9 EEF1G POLR2A NFKBIA EZR APLP2 MYOF RPS18 DYNC1H1 SOD2 ADM DNAJC5
WAC ZSWIM6 GOLGA4 SMOC1 ANXA1 RUNX1 RPS17 SF3B1 IGFBP3 HNRNPU RPL3 FOSB FAM107B RPL37A EIF4G1 AKAP13 RPL13A UBR5 RSRC2 HYOU1 NEDD4L NDRG1 RPS27 DDIT4 SIK3
LDHA FOS CSNK1A1 CTNNB1 LAMC2 SRRM2 MATR3 DYRK1A FNBP1L PUM1 SUPT5H HNRNPR RPL29 SFPQ CNOT1 PRRC2C PLEC HELZ ACTN1 HSPA5 ABTB2 NCKAP1 EIF4A1 TNFAIP3 CLU

Decreased expression (100):
GAPDH, ROBO2, TMSB10, PDE4D, GRAMD1B, PITPNC1, THSD4, IGF2, TXNRD1, TM4SF1, ACTG1, BICC1, RPS21, SLC38A2, EGR1, TFPI2, MTHFD1L, EFNA5, MAML3, CYP1B1, TFPI, S100A6, RPL35A, NEGR1, SIPA1L1,
ZBTB20, STC1, TPM4, AP2B1, PTMA, MYL12B, PM20D1, TTC28, TBC1D8, AK1, PYGL, CSGALNACT1, OSMR, CMIP, PFN1, SRGAP1, BABAM2, RAD51B, ZMYND8, GLIS3, POTEF, CFDP1, ACTR2, NUCKS1, NRG1,
SOX4, ARPC2, BASP1, SHANK2, KPNB1, HDAC9, MYL12A, HMGA1, ARHGEF28, IMMP2L, SEMA3A, PABPC1, DOCK5, DHRSX, ERBIN, SUPT3H, NNMT, HMGB1, VIM, RPS24, TUBB, PLS3, KCNQ5, SLC35F3, RPLP0,
TAS2R14, RERE, ZNF804A, ANKRD12, GNB1, EIF4G3, NHSL1, NAALADL2, EHBP1, ITFG1, KYNU, S100A9, MAP3K20, VCL, DDX17, CA2, ETFA, MARCKS, IGFBP4, BAZ2B, HMGA2, TBC1D5, GNAS, SRGN, TPM1
